# NUDT15

Organism: Homo sapiens
Source: CM4AI KOLF21J CRISPRi Gene Perturbation Atlas, Harmonizome

Up-regulated genes (265):
FGFR1, ETV7, LMTK1, SACK1A, FGD3, RPS6KA4, SLC10A4, PRDM12, COMMD8, FKBP1C, FAM177B, RAB5A, MYT1L, SMIM17, TTLL13, NF1, DTL, KCNB2, ZC3H11B, RIPPLY2, LRRC74B, SCG2, CLEC20A, C16orf78, H2BC17,
MAGEA12, C6orf58, ITGAD, PF4V1, ABCD2, BCHE, TFEC, VHL, CSTPP1, TMIE, AGR2, SLC39A5, C1QTNF12, CXCL16, SMARCB1, GPC5, CD36, RNF19A, PRDM1, PHF24, ADGRD1, DPEP2NB, HTRA3, KRT23, AZU1,
CHRNA9, TMIGD3, LEKR1, WNT3A, PCDH7, APOBEC4, UBE2L5, RSPH6A, GH1, XKR3, PARP3, PHYHIPL, RBMS2, DMXL1, PLEK2, C1QL2, C1orf105, H3-5, RGCC, MAMDC4, ARHGAP36, JPH2, ITGAL, NPIPB2, RAP1GAP2,
RIMBP3C, TDRD6, CDC20B, FAM13A, PARP10, UPRT, PCDHGB5, SLC25A2, PRODH2, IL17B, ABCC9, FOXD1, ADAMTSL2, KIAA2012, PCDHB6, SPINK9, OAS3, ADAM21, PABPC1L2B, FITM2, NPIPA8, TRIB3, KCNA5, ACO2, THBS1,
ULBP1, CSPG4, KCNJ2, STEAP4, GDA, DIPK1A, KLHL29, SLC16A6, CXCL17, PLA2G4E, ODF4, EDN3, ACKR3, B4GALNT1, SLC49A3, PRRX1, SLC5A9, SMIM31, SLC9B2, TSPAN8, SMPX, GNLY, ALPK3, SYTL4, STARD6,
LTBP1, TNFRSF6B, CRHBP, UBASH3B, PRICKLE4, IRF5, MEOX2, ANKRD63, SLAMF7, MAP3K15, LURAP1L, CD160, CRCP, RPEL1, MCOLN3, CERS3, PEX14, MRC1, C8G, RBM39, WNT5A, SLC13A5, SCGN, MAGEB17, TPPP,
CSTL1, PRDM13, ATOSB, ACER1, AIG1, TMPRSS7, TDO2, ANKRD61, CXCL13, LRRC14B, PCDHA5, ZNF831, NYX, CDK16, WFDC1, SERINC4, EME2, TG, GJC2, MAPK1, SYTL5, GALNT14, HIGD1C, GPR179, GCSAM,
OIT3, TCF23, PKD2L1, RTL5, STING1, GBP6, CCR9, ZAN, CLCA1, NAIF1, GPR149, DCAF12L2, H1-5, CFAP410, IQCM, GGA3, PENK, CDKN2D, NUCKS1, TLE6, PLGLB2, SPATA12, BRD4, ZGLP1, CLEC3A,
ANKS4B, ZBTB35, SLC35G5, ATP6V0D2, FAM86B2, TTC29, UNC93A, PTGER4, UPK3B, EPN3, SHC4, SLC52A1, TRPV3, ERVV-1, OSBP2, ZKSCAN1, DEPP1, C7orf78, IP6K3, CHAT, EPO, SPDEF, SLC22A14, PCTP, CRISP2,
MGAM, FAM186A, ZNF2, C18orf63, GRXCR2, PLCD4, HSPA1L, TEKT5, GARS1, ITPRID1, TPTE, FHIP1A, C3AR1, ARHGEF33, SERBP1, SLC9C2, SLC45A4, MRPS28, WNT16, KCND3, STRC, PLA2G4B, VEGFD, MAP1LC3C, CPB2,
CALHM2, SPATA25, LOXL3, EIF4E2, GIGYF2, KCNA6, C1QTNF2, STYK1, EGR2, TPRX1, SLCO1C1, BTNL2, ZNF593OS, DXO, TMEM86A
